CRCGN013_HEPG2_24H:A13
Homo sapiens, Harmonizome dataset Carcinogenome Chemical Perturbation Carcinogenicity Signatures

methyleugenol 40.4 um perturbation at 24 h in HEPG2 (Carcinogenome)

Set type: small molecule perturbation
Association: gene-small molecule perturbation associations by differential expression of gene following small molecule perturbation
Measurement: gene expression by L1000 assay

Increased expression (12):
P4HTM TREM1 ABCC5 SSBP2 RELB IKBKE MAP7 RRAGA MAPKAPK5 CTSL LPAR2 RAB4A

Decreased expression (13):
- CNDP2 (carnosine dipeptidase 2)
- IARS2 (isoleucyl-tRNA synthetase 2, mitochondrial)
- LDHD (lactate dehydrogenase D)
- EGF (epidermal growth factor)
- DHRS7 (dehydrogenase/reductase 7)
- TWF2 (twinfilin actin binding protein 2)
- HERPUD1 (homocysteine inducible ER protein with ubiquitin like domain 1)
- ATP6V1D (ATPase H+ transporting V1 subunit D)
- VAT1 (vesicle amine transport 1)
- UGDH (UDP-glucose 6-dehydrogenase)
- MAP4K4 (mitogen-activated protein kinase kinase kinase kinase 4)
- TEX10 (testis expressed 10)
- CRELD2 (CRELD disulfide isomerase 2)
